BST1
Homo sapiens, Harmonizome dataset LINCS L1000 CMAP CRISPR Knockout Consensus Signatures

bone marrow stromal cell antigen 1. Bone marrow stromal cell antigen-1 is a stromal cell line-derived glycosylphosphatidylinositol-anchored molecule that facilitates pre-B-cell growth. The deduced amino acid sequence exhibits 33% similarity with CD38. BST1 expression is enhanced in bone marrow stromal cell lines derived from patients with rheumatoid arthritis. The polyclonal B-cell abnormalities in rheumatoid arthritis may be, at least in part, attributed to BST1 overexpression in the stromal cell population. [provided by RefSeq, Jul 2008] (NCBI Entrez Gene Database, 683)

Link: https://ncbi.nlm.nih.gov/gene/683
Set type: gene perturbation
Association: gene-gene associations by differential expression of gene A following perturbation of gene B
Measurement: gene expression by L1000 assay

Increased expression (250):
NFATC3 DLK1 S100P TXNDC9 ELN SIRT3 CEBPA COQ8A TFF3 CD9 SELENOP XIC CDCA4 GLUL CHP1 MAPK13 PRDX2 CTSZ COL2A1 AKR1C2 AKR1C3 PLPP3 TXNIP TNNC1 ID1
AKR1C1 FGFR3 DDAH1 FXYD1 CNPY3 F13A1 UAP1 PCNA MFAP2 FIS1 SDC2 TCF4 MT1M KRT19 IMPA2 TSPAN1 MYBPC1 FRS2 PENK MNAT1 SERPINF1 PCOLCE2 IFITM1 FBLN1 DIRAS3
BGN TGIF1 FBN2 MEF2C CDK14 DERA HMGB1 C4BPA SLN HSPB7 CRLF1 CYBA SERPINI1 OLFM1 TMT1A AKR7A2 SCRG1 RAMP1 TFF1 DLX5 ADK SKP2 LOX WASF2 AK1
STEAP3 DEK MCM6 AGT BTF3P11 SNRNP25 IL17RB EPS8 TNFAIP6 EIF1AX RPA3 SLIT2 POLR2D DLGAP5 TPM3 EEF1E1 FERMT1 FGA XPO7 IPO5 MYL1 TCTN2 CHKB PTN ACTA1
RANBP1 MUC5B TRAPPC2L RNF141 SEH1L LTBP1 RFC5 HLA-DMA RBX1 MICAL2 SLC26A2 GPC3 ARL3 CA9 G0S2 NELL1 ZNF423 SATB2 BLTP2 RBBP8 SCGB1A1 RLIG1 STK39 VSNL1 BMP2
SLC35E3 A2M FUCA1 TNNT1 PTP4A2 MT1X CLEC5A SNRNP40 PRF1 MXRA8 ACAA2 PSMG2 TTN CD1C TALDO1 FGG PEBP1 GSN SIX1 THBS4 BPIFA1 GINS2 FLOT2 GPN3 ACAN
SELENBP1 SEPHS1 TSPAN8 LSM2 PEX5 MRPL42 PHACTR2 UGP2 F3 MT1F CENPX CD8A ADH5 TECR MYL2 CTSE GSTA1 MYL3 PCOLCE PRDX4 SMYD3 DPT MGP GCHFR RNPS1
SIVA1 CES1 FAM3C RBBP4 FPR3 ALAS2 GALNT12 SMC1A SFTPD IGSF1 APOM PRKRA MAP1A KLHDC3 TNNC2 SMAGP MYBL1 NQO2 XCL1 CD8B DDR2 ACTC1 STC2 IFT52 APIP
GNLY LYZ PGD SLC17A7 ANP32E ELOB DYNLT3 OLFML2B CFH IFNG POLR2G GMDS HMGB2 BAG2 MXRA7 FAXDC2 SLC2A4RG CAPZA2 CSRP3 DEF8 MYL11 ISOC2 TIMM22 HMGB3 DMTN
SERPING1 LRRC17 CD320 THYN1 COX7A1 NAA50 FABP7 LHPP RARRES2 FGGY PSMB3 CDO1 MS4A1 RNF128 RIDA ASCL1 MPP1 TMEM41B GPX4 SGCB ITGB3BP TMEM38B SAC3D1 PDHB HSPB3

Decreased expression (249):
RPS4Y1, ALCAM, STK10, KLK10, KRT14, KYNU, PLXNC1, CALML5, EIF5A, KLK8, ARPP19, KLK7, WT1, TFAP2C, KLK11, ATF3, SST, PTGER4, GUSBP3, CD36, KLK6, KLK5, LYPD1, S100A7, CHST15,
PELI1, FNBP1, DEGS1, FLNA, MEIS2, IARS2, PRR7, PTGER2, DUSP10, NPIPB3, REG3A, GREM1, RUNX3, KDM5D, TBC1D8, SLC39A8, MCAM, PRKCA, FRMD4B, LCN2, IFI16, DEFB1, IL18, ADAMTS1, HSPA6,
DIPK1A, CXADR, DDX42, PDZK1IP1, PMP22, CRK, TMEM255A, EIF1AY, PDZD2, ZNF91, GEM, FOSB, L1CAM, GALNT6, TM4SF1, GNAS, TFPI2, GIMAP6, CDC42EP3, IER5, PLEKHM1, TNFSF4, MYRF, MMD, CELF2,
CDKN1A, ALDH1A3, PIK3CD, ALDH3B2, NID1, CST1, ITGA3, CXCL10, SELL, DOCK10, ST6GALNAC5, TNFRSF10B, LAMP3, IL6R, MTUS1, LXN, BEX4, MYO5A, ACTN1, TPD52, SC5D, CADM1, KLF4, AQP3, TUFT1,
FCN1, BAG3, HOXD1, CASP10, ZKSCAN1, PFKP, PRAME, TNFAIP2, PDZRN3, PIEZO1, ZNF512B, LPIN1, MEIS1, MOAP1, OSBPL10, BASP1, KANK1, PSAP, RIPOR2, S100A10, ARHGAP29, CSTA, SCN3A, USP3, MICAL1,
HMGCS1, HSPA1A, CRYBG1, FSCN1, CLCA2, BST2, SEMA3C, DDX11, SPR, KCTD12, TRPV2, LGALS13, CCNA2, PLK2, JCHAIN, AMIGO2, CTNND1, DNAJA3, COL11A1, GTF2H2B, H2BC5, FGFR1, DNAJC12, KRT7, C7,
CERS6, RGS1, TRIM29, CLGN, EPHA2, CX3CL1, SERPINB2, CLEC2B, TOX3, GAB2, NVL, SERHL2, HLA-DRB1, THBS1, LRRC37A3, RNF144A, MCL1, MARCKS, WLS, IFI27, WIPF1, ZBTB10, GRB7, ZSCAN31, MVP,
MCTP1, REEP1, GCH1, ZEB1, TRIB2, SPATA20, SLC7A7, HERC5, VPS37B, SHB, ANGPT2, TNIK, PBX3, ZNF652, GPR137B, ADM, NOTCH2, LY75, RRAGD, MYH9, GATA6, MUC16, F12, LAPTM4B, ATP1A1,
MX1, TCTA, GBP1, DMD, OLFML2A, RSL1D1, TPP1, CCDC47, IFI44, YTHDF1, SLC43A3, TNS3, IFRD1, APOBEC3A, TGM1, DDX3Y, CD93, DENND5A, FN1, SCGB2A2, RPL10, FHL2, ARHGAP15, SUCO, RIPK4,
NXN, TLE4, KIF2C, GPRC5B, SARAF, HIGD2A, MICAL3, AKT3, C1orf115, ARMCX3, CYTIP, WWC1, PDE10A, MGLL, AOX1, LRIF1, ARID4B, DPYD, TACSTD2, AZGP1, FASTKD1, NIBAN1, DAAM1, TUG1
